Organism: Homo sapiens
Source: Enrichr library Sciplex Drug Perturbation Signatures 2025
Set type: genes differentially expressed after treatment with a drug or compound
Resource: https://jaspar.elixir.no/

Up-regulated or higher (499):
ABCG1, ABCG2, ABHD17C, ACER3, ACLY, ACOT9, ACSL3, ACTN1, ACTN4, ADGRG6, ADISSP, AFF1, AFTPH, AGAP1, AHI1, AHNAK2, AKR1B1, AKR1B10, AKR1C1, AKR1C3, ALDH1A1, ALDH3A1, ALG13, ANAPC5, ANK2,
ANKS1B, ANXA1, AQP3, AREG, ARGLU1, ARHGEF28, ARHGEF3, ARID1B, ARID2, ARID4B, ARL8B, ARMC1, ARPC5, ARPP19, ASAP1, ASAP2, ASPM, ATP13A3, ATP1B1, ATP6V0B, AVPI1, B3GAT3, BAIAP2L1, BCAR3, BLTP3A,
BLVRB, BMP1, BMPR1B, BPTF, CADPS2, CALR, CALU, CAMK2D, CANX, CAPN12, CAPNS1, CARMIL1, CAVIN1, CBX1, CBX3, CCDC82, CCDC88A, CCDC93, CCNT1, CCT5, CD151, CD81, CDC42BPA, CDC42EP3, CEP128,
CEP55, CGGBP1, CHCHD3, CHD6, CHURC1, CKAP4, CLDN2, CLIP2, CLPTM1, CLSPN, CLTC, CLU, CMTM4, COG5, COPB2, COQ8B, CORO1B, COX11, COX4I1, COX8A, CPLX2, CRIM1, CRY1, CSDE1, CSRP1,
CTSB, CTSS, CUEDC1, CUX1, CWC25, CXXC1, CYBA, CYRIB, DAND5, DDOST, DDX24, DENND1A, DENND6A, DHRS3, DHRS7B, DHX32, DHX34, DIAPH1, DLG1, DNAJC5, DNMBP, DNMT1, DNPEP, DOCK10, DPEP2,
DPP9, DPYSL2, DYNC2I1, DYNC2I2, ECPAS, ECT2, EEA1, EGLN1, EIF4E, EMP3, ENO1, ENTPD4, EREG, ERGIC3, ESYT1, ETFA, ETV5, FADS2, FAM177A1, FAM193A, FARSA, FAU, FBXW7, FDFT1, FEM1C,
FKBP8, FLNA, FSTL3, FTL, FZR1, G2E3, GALM, GAPDH, GART, GATAD2B, GDE1, GFPT1, GINS4, GIPC1, GNB1, GNE, GNG5, GOLM1, GPAA1, GPAT3, GPRC5A, GPX2, GRAMD1B, GRB2, GRINA,
GTF3C1, HACD2, HEATR5A, HERC1, HIPK2, HJURP, HNRNPC, HOMER2, HP1BP3, HSD17B10, HSPA5, HSPG2, IDH1, IER3, IGFBP4, IGSF1, IKBIP, INTS1, IQCE, IQSEC2, IREB2, ITCH, ITGA10, ITGB1, ITGB5,
ITPK1, IVD, JAK1, KANK1, KATNBL1, KHSRP, KIF21A, KLF12, KPNA1, KPNB1, KRT7, KRT8, KRT81, LAMA5, LAPTM4B, LARS2, LEPROTL1, LETMD1, LGMN, LIMD1, LIMK2, LMAN1, LMNA, LMTK2, LOC112694756,
LRIF1, LRP11, LRP1B, LRP5, LRP6, LRRFIP1, LSM5, MACROD1, MACROD2, MAP2K4, MAP4, MAP7, MARCHF7, MASTL, MCPH1, METTL16, METTL23, METTL9, MFGE8, MGST3, MICU2, MIER1, MKLN1, MPG, MRPL13,
MRPS18B, MRPS34, MSRB3, MUSK, MVP, MYL6, NAAA, NAMPT, NAPEPLD, NARS2, NAXE, NCEH1, NCOA1, NCOA3, NEBL, NEDD4, NF1, NFATC3, NFIB, NIN, NINJ1, NRCAM, NRG1, NSD2, NSD3,
NUCB1, OGDH, OPN3, ORMDL2, OSBPL8, OSMR, PA2G4, PANK2, PAQR5, PATJ, PCBP2, PCLAF, PDE6D, PDE7A, PDLIM5, PDS5A, PERP, PFDN2, PFKP, PFN1, PGM2L1, PHACTR4, PHB1, PHC3, PHF14,
PHGDH, PHTF2, PIEZO2, PIP4K2B, PKM, PLCD3, PLCE1, PLEC, PLPP1, PMEPA1, POLK, POLR2L, POLR3A, PON2, POTEF, PPIB, PPIL2, PPM1G, PPP1R13B, PPP1R14B, PPP2R5E, PRKCSH, PROC, PRRC2C, PSMA7,
PSMC4, PSMD14, PSPC1, PTEN, PTMS, PTPN21, PTPRA, PTPRK, PYGB, QSER1, R3HDM1, RAB3B, RALGAPA2, RALY, RASAL2, RBBP6, RBM20, RBMS2, RERG, RHOC, RNF111, RNF138, RNF217, RPGR, RPL18,
RPL19, RPL28, RPL30, RPL37A, RPL5, RPL7, RPLP1, RPLP2, RPS11, RPS16, RPS17, RPS19, RPS21, RPS3, RPS5, RPSA, RRBP1, RRM2, RSL1D1, RSRC1, RTCB, RTN3, RTN4, RUSC2, RYBP,
S100A10, S100A11, S100A4, S100A6, S100PBP, SACS, SAP30BP, SCAPER, SCD, SEC23IP, SEPTIN11, SERINC3, SERPINE2, SFI1, SFMBT2, SH2D4A, SHANK2, SIL1, SKP1, SLC16A5, SLC1A5, SLC25A12, SLC30A9, SLC31A1, SLC38A2,
SLC3A2, SLC44A1, SLC52A2, SLC7A5, SLF2, SLIT3, SLMAP, SNRPB, SNX4, SOS2, SPAST, SPATS2, SPDEF, SPINT2, SPPL2B, SPTAN1, SQLE, SREBF2, SRGN, SRPK1, STAG2, STAU1, STRN3, SWAP70, SYNJ2,
SYPL1, SYT1, TACC3, TAOK1, TAOK3, TAPBP, TDP2, TEAD1, TGFB1, THOC5, TIMM17B, TIMP2, TLK1, TLN1, TM4SF20, TMBIM6, TMEM164, TMEM209, TMEM248, TMEM50A, TOM1, TPM4, TPR, TRAM1, TRIM11,
TRIM37, TRIO, TRPC4AP, TSPAN14, TTLL7, TUFM, TUSC3, TXLNG, TYW1B, U2SURP, UBC, UBE2B, UBE2G1, UBE2M, UBL4A, UBQLN1, UBR4, UBXN2A, UEVLD, UGDH, UQCRB, USP40, USP47, VASP, VDAC1,
VDAC2, VKORC1L1, VMP1, VPS29, WDR1, WDR59, WEE1, WNT7B, WTAP, WWOX, XPO1, XPR1, XRCC6, YLPM1, YWHAB, ZBTB44, ZC3H8, ZER1, ZFP36L1, ZFP36L2, ZMYND8, ZNF217, ZNF425, ZSCAN2

Down-regulated or lower (500):
CMSS1, PLCB4, THRAP3, ELMO1, SSR1, WWP1, MAML3, ALCAM, LRBA, ANXA4, EZH2, KIF1B, MTRFR, PIAS1, TBC1D22A, CNTNAP3, HIP1, ZBTB20, VTI1A, GPC6, FAM107B, ILKAP, WDR72, NBAS, LPGAT1,
GNB5, GCLM, NFAT5, ERCC6L2, CHD8, SMG6, ZNRF3, ENAH, MAPK8, CEMIP2, CD63, PDE1C, TNPO3, PLEKHH2, CAMK1D, ASXL1, RASSF3, HNRNPL, UBAP2, RPL4, SMARCA1, TCF7L2, PBX1, SH3D19, THRB,
HNRNPAB, PRICKLE2, ITM2B, FBXO17, ERBIN, ZNF236, SLC39A11, ATOSA, SENP5, PRPF38B, CACNA1D, FANCC, NUP153, AGR2, HECW1, DNAJC22, GMDS, ADD3, ATXN10, NR1D2, GOLGA3, CTDSPL, TRAPPC9, BICRAL, EPB41L4A,
PRKAA1, PAPPA, ANKRD17, ACTR3B, RNF43, ABHD3, MAST4, TBCK, SLC22A23, TNRC6A, SLC33A1, ERBB3, LRMDA, PARD3, MAN1A2, PALS1, THEM4, SMC5, ZFAND6, LAMB1, MYO10, PDE3A, STX8, CORIN, LCOR,
NCOA6, TOM1L1, PGAP1, EIF4G2, SPIDR, TRIP4, SEMA3C, NRDC, MTX2, KDM2A, DENND4A, GSPT1, GCLC, RAB10, DSCAM, PHACTR2, ARHGAP11B, JMJD1C, WDR44, USP15, ZKSCAN1, YAF2, FAM168B, NLK, MYO1B,
RBM39, CCDC68, SQSTM1, LSM14A, ARRB1, PIBF1, SFTPA2, USP3, TMCC1, ESYT2, ACBD6, GON4L, RRP1B, KANSL1, DENND4C, GTF2I, ABL2, ABCC4, RPL3, MIA2, FBXW4, MDM2, EIF5B, SIN3A, THSD4,
UIMC1, IGSF11, TASP1, DDX46, RNF115, ABCC1, DOCK5, FAF1, ARFGEF1, LGALS3BP, SHLD2, NASP, IGF2BP3, SPPL3, SBF2, BMPR1A, SPATS2L, MTHFD1L, SERPINB1, MYO1E, KHDC4, RSF1, OLA1, ZFYVE16, GNAQ,
TSC22D2, IRS2, PDE4B, TBC1D5, POLR1A, PDE7B, PKP4, ARFGEF2, SNX8, EXOC6, MKI67, ASPH, FBXL17, ACYP2, PDE10A, CSTPP1, RICTOR, VPS13B, KCMF1, MAP3K20, PLD5, CBR4, MCU, MECP2, RSPO3,
FN1, HECTD1, PTK2, ARHGAP26, RPS2, ZMYM4, LMNB1, TUT7, TMTC2, EML4, AOPEP, PRKCE, ZNF618, GABPB1, CUL3, OSBPL1A, COA1, PTPRM, ZMIZ1, SSH2, FBXL2, NUDT19, EPC1, SCFD2, MED29,
CCNYL1, FBL, FGD6, POF1B, GLI2, EHMT1, PUM2, PPP3CA, ST3GAL2, STK4, GRID1, DHX57, SIPA1L3, TAF1, PRELID2, NAA50, SDCCAG8, CLIP1, GOLGA4, TRPM7, P4HB, RPL8, RBMX, PTPN4, BAZ1B,
PRKCA, MUC5AC, HIPK3, COL4A4, TMC5, RERE, SMIM44, LPAR1, PPP3CC, HGSNAT, SMAD3, PTGR1, ADGRA3, PRDX1, TGFB2, KYNU, SNRNP200, TBC1D12, SERINC5, MGST1, ATRX, BABAM2, LATS2, RPS8, IQGAP3,
SLC7A11, TNKS, UBR5, STK39, DIS3L2, RNF19A, TSC2, MACF1, ARB2A, PUM1, GPCPD1, ALDH3A2, EHBP1, LIMCH1, PLXNB2, SYNCRIP, TET3, SECISBP2L, ELK4, LUC7L3, CHD7, QKI, ERC1, ARHGAP21, LASP1,
RPS15A, NBEAL1, WWTR1, TTC28, SPRED1, SYNE2, MAGI3, LRCH3, CA12, BOD1L1, PCYOX1, SP3, SH3RF1, GSK3B, B4GALT5, ROBO1, RHOBTB1, ADGRE5, MEIS2, NQO1, TXN2, BCAS3, MED13, EIF2AK2, ZMYM2,
NFIA, IGFBP3, PCDH9, KMT5B, NRP1, PLCB1, PLEKHA6, MORC4, RBM14-RBM4, VRK3, TTC3, UACA, DDX10, DNAAF9, TAB2, PDE8A, LLGL2, EDF1, MED13L, ETV6, CACNA2D1, IPO9, INPP4B, MAP3K21, DLG5,
MTUS1, ZNF638, BCL2L1, THADA, TJP1, RAD18, ATE1, ABCC3, AKAP9, TNRC18, NCOA7, BICC1, HDLBP, USP48, INTS8, NBEA, SETD2, SPOPL, RASEF, RPL12, UGGT2, UBE2D2, DUSP16, IMMP2L, NIPBL,
RPRD2, LIN9, UBE2L3, CLYBL, WDR43, PXDN, RBL2, UTP6, NSMCE2, TLN2, ENOSF1, KIF13A, COMMD1, SLC23A1, CBX5, TALDO1, AKR1C2, ERC2, DST, TGFBR2, ICE2, BRWD1, RNASE12, SMURF2, HDAC8,
KLF13, FNDC3B, POC1B, GLIS3, ASH1L, ZNF532, SLC12A2, EXT1, BLTP3B, BIRC6, RPL36A, ATXN1, SPAG9, FBXO34, OGA, EXT2, AUTS2, PHKB, UBP1, VPS35L, GSR, CEACAM6, GTF2IRD1, SRSF4, CDK19,
CFLAR, PARN, DENND5B, LARGE1, CHORDC1, ZC3HAV1, RPS14, PDE4D, GPR39, E2F3, ROCK1, RORA, CNTN1, USP34, DIP2B, GLG1, GPATCH8, TNRC6B, KIF13B, YWHAQ, SRFBP1, LPP, PABPC1, CFDP1, SCMH1,
SPICE1, SUCLG2, TPI1, MSI2, IPO7, CCAR1, INPP4A, SND1, NOP58, AVL9, FNDC3A, NPM1, PPIG, MYO1D, RBPMS, VPS54, NR3C1, FNBP4, TUBB, FBXO16, AKT3, RPL13A, NUCKS1, BICD1, PGAP2,
CYP4F3, TKT, ANXA13, PRKAR2A, BBX, AK3, PTPRJ, TMPRSS4, DEK, MLXIP, HDGF, HSP90AA1, ABLIM1, SLA2, PLCH1, HSP90B1, ITGA2, PSD3, RNF213, MUC5B, RPN1, EPS8, WASHC5, NDUFAF2, MAPK6

Set: A549 UNC0631 100NM 24H
